Organism: Homo sapiens
Source: Enrichr library Sciplex Drug Perturbation Signatures 2025
Set type: genes differentially expressed after treatment with a drug or compound
Resource: https://jaspar.elixir.no/

Up-regulated or higher (499):
ANO10 TMSB10 LAPTM4B PTMA ATXN7L1 PDLIM5 KIRREL3 BRCA1 ERO1A HNRNPA1 CCT3 MSI2 TNFRSF21 SLC25A5 LTAP1 MYEOV PLK1 LAMP1 TWIST2 PRELID2 PDE1C CMIP ABHD2 CHD6 PDIA4
SLX4IP EMP2 ALG1 QTMAN DGKH CKS2 GPX2 VCAN GCLM TUT7 CKAP4 THADA FRA10AC1 NUCKS1 DST TACC1 TM4SF20 ETV5 SHC1 SMCHD1 SEPTIN10 RFWD3 FKBP10 LMNA CD151
TEX10 SLIT3 REV3L VGLL4 S100PBP TGIF1 GAPDH TXNL1 ABCC2 ATAD5 BMP1 PPM1G IQGAP1 SOX9 RTN4RL2 HSPH1 SPAST TAF4B MBNL1 SEC11A CENPK RPS14 RPS12 STRN SUPT16H
SCARA3 PTBP1 SRPK2 PYGB IRS2 S100A6 ZBTB43 ST3GAL5 PPM1H SNRNP70 MACF1 RAD9A PCGF6 RPL30 P4HB ATP8B1 SETBP1 IGF2BP3 USP15 RPL37A CERCAM EARS2 SRSF3 EHMT1 RBFOX3
FAT1 EP400 R3HDM2 HMGB1 DCTN4 WDR59 FBXO36 NRCAM RABL6 FANCC KITLG EXOC7 PCYT1A CMC2 PLCB1 SMIM44 TMED3 ZC3H13 SEC31A EHD1 TM4SF1 IMMP2L TBL1XR1 SUPT6H RPL36AL
PARD3 PRR11 CA12 PTMS MUC5AC SLC12A2 MARK2 DAD1 PRKAR2A CYP1B1 TMBIM6 PPP6C PLEKHA6 BSG SENP2 EIF3B NUP214 UCK2 HIPK2 SLC7A11 PHRF1 TANC1 CNOT10 POLR1A WWC3
MRTO4 TRIR LRIF1 TKT ARHGAP18 LUC7L RCCD1 WDPCP FLII PDZD2 ASH1L PA2G4 BAZ1B PHB1 SLC6A6 TEX2 DSTYK KCMF1 MPG MYO1E PPP3CA TMEM135 KDM4C ARL6IP1 RHOA
ZNF654 SRGN COL5A2 EXT1 TBC1D5 POLR1D ATP5F1E AGO2 UVRAG ACACA SGO1 MRPL12 AKR1B10 LPCAT3 MTOR TGFBR2 GLIS3 SMYD3 PPP1R13B GPS1 KRT19 MYOF EPHX1 TSPAN4 PRPF40A
STK32B CDIN1 XRCC5 AGTPBP1 DGCR2 CALR ATRN CSTF3 NUMA1 CTSB RAB18 AGR2 MYO10 TNKS2 INTS4 CUEDC1 EIF2AK4 RFX7 SLC35F6 CLU FAM120A CGGBP1 MYADM EXOSC5 WDR45
FRAS1 TRPC1 PAICS MANF ADD1 OST4 XPO6 SLC35F3 UGGT2 UBE2G1 ZFYVE9 TCF7L2 RPL29 CCDC97 KIF2A HS2ST1 RFX3 UBTF PRPF40B SH3PXD2A CUL4A GATAD2B CD81 PPP1CA MGAT5
PFAS RPS9 RPLP1 RAD51B EGLN1 PTRH2 KIF20B CEACAM6 ITGA6 GABRB3 COG5 CAMK2G DPEP2 OSBPL10 NUCB1 RPL38 SPACA6 RPS2 TMED4 COX6B1 SLC27A2 FANCI NTN4 SLC39A7 EPB41L1
UQCRQ NDUFB11 HDAC1 NDUFA1 NDC1 COL18A1 UBE2Z RERE RAP1B TRNP1 GLG1 MRPL35 FBXO11 STAT6 KRT18 TET2 SPOP ATF6 CMPK1 AKR1C1 CAMSAP2 SERINC5 HELZ PSMD11 PPIB
ARHGAP11B PANK2 PBX3 BCL2L13 INTS2 BCL2L1 POLR2L KIF18B MRPS18B VKORC1L1 DNA2 LMNB2 PHLDB2 EVI5 NPAS2 AFAP1 PLEKHA5 PUM1 CHN1 CTSD DOK4 ACAD10 PFN1 ATP11C NR6A1
LDHB AKR1C2 S100A4 PRKCE PIGN WWTR1 TRERF1 EIF4A3 ACTR2 GPAT3 ZNF33B SVIL ALDH3B1 KRT8 NR2C2 TPI1 CALU PUF60 PRELID1 RPL4 ATG101 PHF14 RBMX MAPK1 SRGAP2
PKM FAM234A CTSC ATP13A3 DEPDC1B ZNF43 ZRANB3 COX8A PTPN21 PITPNC1 GALNT14 ELOVL5 CACNA2D1 GPHN CAPNS1 SFXN1 USP22 RPL15 PXMP2 COXFA4 BTBD7 RPS29 B4GALT4 SDHB FADS2
ABTB3 POTEF ANXA4 RPL22 ALDH3A1 HSPB1 TXN2 NR3C1 MARCHF6 RPL6 AAK1 TADA2A IGSF11 GAB2 HIPK3 GFOD2 PLD5 PPP1R9A LASP1 FLNA PCM1 SLCO3A1 UBL4A CST3 COL4A3
KDM5A CAPN2 PCNP ARID4A H3-3B HLCS PPP4R3B CHD4 DYNC1H1 EIF1AX NCAPD2 ARB2A MAP7 CLDN2 KRT7 NAP1L4 UBXN7 EIF3H CMTM8 DLG5 FLNB NQO1 ARL2 DHCR7 TMCC1
PDE3A KIDINS220 MGST1 SDC1 NDUFS8 CD44 PRDX1 KAT6B LATS2 CCDC14 MKKS HMGCS1 VPS72 FBXW7 GAA EPAS1 KHSRP PRPSAP2 TMEM258 HUWE1 BMP6 SMIM14 GSE1 NIN SPTAN1
MECP2 IGF1R SLC3A2 TK1 TMSB4X BAZ1A TUBA1B KPNA2 EPS15L1 PRKACB REV1 SSR2 ZNF704 NAA16 PIBF1 BRAF PTPRD KMT2B KTN1 IGFBP4 HSP90B1 ZFHX3 GNPDA1 FTH1 DLG1
TEAD1 EIF1 RPLP2 PSMA7 KRT81 EEIG1 MBOAT7 UBE2R2 ABTB2 SIPA1L3 PLEKHH2 DOCK10 KPNB1 DNMT1 NCOA3 PLIN3 HSPA5 AKR1C3 USP3 RTN3 RRBP1 RPL28 HECW1 FTL

Down-regulated or lower (500):
ABCC1 ABCC3 ABCC4 ABHD18 ACBD6 ACSL3 ADAM10 ADGRA3 AGAP1 AHI1 AK1 AKAP10 AKAP12 AKT3 ALDH1A1 ALDH3A2 ANAPC5 ANKRD17 ANKRD27 ANKS1B ANTXR1 AOPEP AP3B1 APOOL APP
AQR AREG ARF4 ARFGAP3 ARFGEF1 ARFGEF2 ARHGAP26 ARHGEF28 ARHGEF3 ARID1B ARIH1 ARL15 ARPC2 ARPP19 ASPH ASXL2 ATAD2B ATP1B3 ATP2A2 ATP2B1 ATRX ATXN10 ATXN2 BEND7 BIRC6
BLTP1 BLTP2 BLVRB BMPR1A BMPR1B BPTF BTBD2 C2CD5 CAMK1D CAMK2D CAPZB CASK CCAR1 CCDC91 CCNT1 CCT4 CD109 CD320 CDC73 CDK19 CDKL5 CDS2 CELF1 CEP112 CEP350
CFLAR CLASP1 CLASRP CLIP1 CLIP2 CNOT4 CNTN1 CNTNAP3B COP1 COPA CP CREBBP CREM CRK CSE1L CSNK1D CSTPP1 CTBP2 CTTN CUX1 CYP24A1 DAPK1 DARS1 DCAKD DDX56
DENND1B DHX32 DIP2C DIS3L2 DMXL2 DNAH14 DNAJC1 DNAJC10 DNM1L DOCK5 DYNC1LI2 E2F3 EDARADD EDEM3 EIF3E EIF3K EIF5 ELF2 ELL2 ENAH ENOSF1 EPS8 ERC2 ERICH1 ETF1
ETNK1 EXOC6B FAF1 FAM107B FAM114A1 FAM168B FAM20B FAM219A FAM222B FBXO17 FBXO21 FCHSD2 FDFT1 FGD6 FGFR1 FGG FHIT FLVCR1 FN1 FNDC3B FOXJ3 FOXN3 FOXP1 FYCO1 GBE1
GCN1 GFPT1 GK5 GMDS GNA11 GNAQ GNE GOLGA4 GOLGB1 GPATCH8 GPCPD1 GPRC5A GRAMD1A GRB14 GSPT1 GULP1 HEATR5A HECTD4 HIP1 HNRNPC HSPD1 IARS1 ICE2 IFT81 IGSF1
IKBKB IL17RA IL1R1 IL6ST INO80 INTS7 IPO7 IQCB1 ITFG1 ITGA3 ITGB1 ITGB4 ITGB5 JAK1 KANSL1 KCTD3 KDELR1 KDM4B KIAA0232 KIAA1549 KIF13A KLF7 KLHDC10 KLHDC4 KMT5B
KNL1 KNOP1 KSR1 KYNU LAMB1 LARP4B LDLRAD4 LHFPL2 LIMD1 LIMS1 LLGL2 LNPEP LPGAT1 LPP LRMDA LRP10 LRRFIP1 LRRFIP2 LSM14A LTBP1 LUC7L3 MACROD2 MAP3K14 MAP3K9 MAP4K4
MAPKAP1 MARCKS MAST2 MBTD1 MCU MDM2 MED13L MEGF9 MGLL MINK1 MKLN1 MLXIP MNT MORF4L1 MRTFA MTFMT MUC5B MYO18A MYO1B MYO5A MYO5C MYO6 N4BP2L2 NAA25 NARS2
NBEA NCOA2 NCOR1 NEDD4 NEO1 NF1 NFAT5 NFIB NFX1 NGLY1 NHSL1 NIPBL NR1D2 NRF1 NRG1 NRP1 NSMCE2 NSMCE4A NUMB NUP153 NUP62 OFD1 OPHN1 P3H4 P4HA1
PAFAH1B1 PAIP2 PAPPA PAPSS2 PARD3B PARP4 PATJ PCDH9 PCGF5 PCNX1 PCSK6 PDE10A PDE4D PDE8A PDIA3 PDZD8 PER2 PFKP PHF21A PHF3 PHIP PIAS1 PICALM PIK3C2A PIKFYVE
PITPNA PKN2 PLAUR PLEKHM3 PLPP1 PPARG PPP2CB PPP2R2A PPP2R3C PRKD1 PRKD2 PRRC2C PRTG PTBP3 PTGR1 PTK2 PTP4A1 PTP4A2 PTPN12 PTPN2 PTPN4 PUS7 PYGO1 R3HDM1 RAB21
RABGAP1 RABGAP1L RACK1 RAD23B RALA RAPH1 RARB RBM39 RBM6 RDH10 RHPN2 RNF19A ROCK2 RPH3AL RPL8 RPS16 RPS27 RPS6KA3 RPS6KC1 RPTOR RRAGB RRAS2 RRP1B RSL24D1 RTN4
RUFY2 RUNDC1 SAE1 SBNO1 SCAF11 SCD SDCCAG8 SEC24B SEMA4B SENP6 SEPTIN11 SERPINA2 SESTD1 SETD2 SETD5 SETDB1 SFTPA2 SH3KBP1 SHANK2 SHLD1 SINHCAF SIRT1 SKIC3 SLC20A2 SLC22A3
SLC23A1 SLC25A21 SLC38A1 SLC38A2 SLC38A9 SLC39A11 SLTM SMARCA1 SMARCAD1 SMARCC1 SMC4 SMG6 SND1 SOAT1 SOCS5 SOS1 SPAG9 SPATA17 SPATS2 SPECC1 SPIDR SPPL2A SPPL3 SQSTM1 SRRM2
SRSF4 SSH1 SSH2 ST3GAL2 ST8SIA4 STAT3 STK24 SUMF1 SYT1 TACC2 TAF1 TAF3 TANC2 TAOK1 TASP1 TBC1D8 TBCK TBL1X TCF12 TENT2 TET3 TFDP2 TFPI THOC2 THRB
THSD4 THSD7A TLK1 TM9SF2 TMEM123 TMEM65 TMEM87A TMPRSS4 TNFAIP8 TNPO1 TNS3 TOMM20 TPD52 TPD52L1 TPM4 TPP2 TRPM7 TSLIG1 TSPAN14 TTC17 TUBGCP5 TXNRD1 U2SURP UACA UBAP1
UBAP2 UBE2K UBE4B UBR1 UBR3 UBXN4 ULK2 URI1 USP24 USP34 USP53 USP6NL USP9X VCL VDAC2 VIRMA VMP1 VPS13C VPS13D VPS35L VPS53 VRK3 VSIG10 VTA1 WAC
WASHC4 WDR70 WIPF1 WWP1 XIAP XPR1 XRCC6 YARS1 YIPF4 YWHAZ ZBTB20 ZBTB25 ZC3H18 ZCCHC7 ZDHHC17 ZFAND3 ZFAND6 ZFP14 ZMYM2 ZNF106 ZNF207 ZNF638 ZNRF3 ZSWIM5 ZSWIM6

Set: A549 EED226 1ΜM 24H
